Organism: Homo sapiens
Source: Enrichr library LINCS L1000 Chem Pert
Set type: genes differentially expressed after treatment with a drug or compound
Resource: https://clue.io/

Up-regulated or higher (66):
- AASS (aminoadipate-semialdehyde synthase)
- ABCA4 (ATP binding cassette subfamily A member 4)
- ADH5 (alcohol dehydrogenase 5 (class III), chi polypeptide)
- AKR1B1 (aldo-keto reductase family 1 member B)
- AMZ2 (archaelysin family metallopeptidase 2)
- AP2S1 (adaptor related protein complex 2 subunit sigma 1)
- APOA1 (apolipoprotein A1)
- AQP1 (aquaporin 1 (Colton blood group))
- ARHGAP19 (Rho GTPase activating protein 19)
- ARHGAP22 (Rho GTPase activating protein 22)
- ARHGAP25 (Rho GTPase activating protein 25)
- ARHGAP33 (Rho GTPase activating protein 33)
- ARHGAP35 (Rho GTPase activating protein 35)
- ARHGDIA (Rho GDP dissociation inhibitor alpha)
- ARID5B (AT-rich interaction domain 5B)
- ATAD2 (ATPase family AAA domain containing 2)
- ATP2B1 (ATPase plasma membrane Ca2+ transporting 1)
- ATXN10 (ataxin 10)
- BIRC2 (baculoviral IAP repeat containing 2)
- C6orf62 (chromosome 6 open reading frame 62)
- CAPZA2 (capping actin protein of muscle Z-line subunit alpha 2)
- CARMIL1 (capping protein regulator and myosin 1 linker 1)
- CCL19 (C-C motif chemokine ligand 19)
- CCR9 (C-C motif chemokine receptor 9)
- CD84 (CD84 molecule)
- CDC40 (cell division cycle 40)
- CFLAR (CASP8 and FADD like apoptosis regulator)
- CLCNKB (chloride voltage-gated channel Kb)
- CNPY2 (canopy FGF signaling regulator 2)
- CYP3A43 (cytochrome P450 family 3 subfamily A member 43)
- DICER1 (dicer 1, ribonuclease III)
- DNAJC9 (DnaJ heat shock protein family (Hsp40) member C9)
- DTL (denticleless E3 ubiquitin protein ligase adapter)
- EDDM3B (epididymal protein 3B)
- EN1 (engrailed homeobox 1)
- FAM149B1 (family with sequence similarity 149 member B1)
- GNAT1 (G protein subunit alpha transducin 1)
- GRN (granulin precursor)
- GTF2H3 (general transcription factor IIH subunit 3)
- GYS1 (glycogen synthase 1)
- HADHA (hydroxyacyl-CoA dehydrogenase trifunctional multienzyme complex subunit alpha)
- HEMK1 (HemK methyltransferase 1, mitochondrial release factors N(5)-glutamine)
- HNF4G (hepatocyte nuclear factor 4 gamma)
- HSP90B1 (heat shock protein 90 beta family member 1)
- IGHM (immunoglobulin heavy constant mu)
- JPT2 (Jupiter microtubule associated homolog 2)
- KCNJ12 (potassium inwardly rectifying channel subfamily J member 12)
- KIF25 (kinesin family member 25)
- LAP3 (leucine aminopeptidase 3)
- MBNL2 (muscleblind like splicing regulator 2)
- NOS3 (nitric oxide synthase 3)
- NPM1 (nucleophosmin 1)
- NTRK2 (neurotrophic receptor tyrosine kinase 2)
- PPP2R5A (protein phosphatase 2 regulatory subunit B'alpha)
- PTK2B (protein tyrosine kinase 2 beta)
- RHOV (ras homolog family member V)
- SH3BP5 (SH3 domain binding protein 5)
- SIRT3 (sirtuin 3)
- SLC2A6 (solute carrier family 2 member 6)
- SMG7-AS1 (SMG7 antisense RNA 1)
- STIMATE (STIM activating enhancer)
- SYNGR3 (synaptogyrin 3)
- UBE2C (ubiquitin conjugating enzyme E2 C)
- UTP25 (UTP25 small subunit processome component)
- ZC3H7B (zinc finger CCCH-type containing 7B)
- ZNF586 (zinc finger protein 586)

Down-regulated or lower (21):
LHX1 NPHP4 ALOX5AP DTNA CAPN9 CALCRL HAVCR1 SLF2 CD63 LSM14A IL6ST TEAD3 DIMT1 CTSE CXCR5 HFE AP1S1 KCNJ16 PKLR SYNRG MPP3

Gene set: CPC006 RMUGS 6H-mw-ras12-10.0
